Organism: Homo sapiens
Source: Enrichr library L1000 Kinase and GPCR Perturbations
Set type: genes differentially expressed after knockdown, knockout, mutation or overexpression of the named gene
Resource: https://clue.io/

Up-regulated or higher (300):
ABCD1, ABCD2, ACOX3, ACSBG2, ACTR2, ADAM30, ADAM7, AGFG1, AGRP, AHSA1, AKT2, ALPP, ALX3, ANKRD36BP2, ANKS1B, ANP32CP, AP1AR, AP4E1, APEX2, APOL5, ARFGEF2, ARFIP1, ASCL2, ASIC3, ASS1,
ATP5MF, ATP6V1C1, AVPR1A, BET1L, BMP10, BMP8B, BRDT, BTF3P11, CACFD1, CACNA1B, CACNA1G, CAMK4, CAPN10, CASS4, CCDC121, CCT6B, CDH20, CDKN2D, CFAP68, CGGBP1, CHCHD2, CHML, CHRNB4, CLCA3P, CLTCL1,
CPLANE1, CRISP1, CRYBA1, CRYBA4, CRYBG2, CYP2U1, CYSLTR1, DDX4, DLGAP4, DLX6, DNAJC28, DOCK5, DOHH, DRD3, DYRK1B, EDA, EDDM3A, EDDM3B, EEA1, EEF1G, EML2, ENOX1, ESS2, EXOSC7, FAM193A,
FBXW10B, FGF18, FGF8, FSTL4, FXR2, GABRG3, GARNL3, GAS8-AS1, GCM2, GLRA1, GPX5, GRK4, GSC2, GSG1, GTPBP1, H3-4, H3C1, H4C8, HEXA-AS1, HIC2, HS3ST3B1, HTR7P1, IDUA, IFT54, IGH,
IL12A, INHA, IRGC, ITGB1, KCNQ4, KCNV2, KDSR, KIF26B, KISS1, KLF8, KLHL35, KNL1, KRT33B, KRT35, KRT37, L3MBTL1, LCOR, LETM1, LIMK1, LINC00588, LINC00837, LOC100127886, LOC100130741, LOC100287387, LOC644450,
LRRC3, MAEA, MAG, MAGEB4, MARCHF5, MBD2, MCF2, MCF2L2, MEF2D, MFAP3L, MINK1, MKLN1, MLLT1, MLX, MORC1, MROH7, MRPS18C, MRTFA, MSH4, MTSS2, MTX2, MUSK, MYCNOS, MYEF2, NCLN,
NCR1, NECAB3, NEDD8, NELFA, NFATC4, NFIX, NGDN, NOL10, NOL12, NOP14-AS1, NOX3, NPC1L1, NPVF, NR2C2, NR2E3, NR5A1, NRL, OCA2, OCM2, OR10C1, OR2J2, OR7E87P, P2RX2, PAPOLB, PAX3,
PCDH11X, PCDHGB6, PCSK6, PDCD11, PDE11A, PDE12, PDE6C, PDE6H, PDPK1, PEX13, PEX26, PFDN6, PGK2, PKD2L2, PLA2G6, PLAA, PLEKHA6, PLEKHH3, PLSCR2, POU3F3, POU6F2, PPFIA3, PPIA, PPIAL4A, PPP1R37,
PPP2CB, PPP4R2, PRMT8, PRO2964, PRPS1L1, PRRG3, PTPRJ, PURG, PWP2, PYGO1, RAB9BP1, RAD21L1, RASGRF1, RAVER2, RBM19, RBM26, RBM34, RENBP, RMND5A, RPAIN, RPL10, RPL29, RPS14, RPS20, RPS6KA6,
RS1, S100G, SBF1, SBNO1, SCAND1, SCRN3, SEMA3D, SENP3, SGCD, SH2D3C, SH3BP2, SHOX, SIGLEC8, SIRT4, SIRT7, SLC4A10, SLC6A11, SLC6A2, SLCO1C1, SNCG, SNRNP27, SP3P, SPATA1, SPATA31C2, SPATA6L,
SPO11, SRD5A3, ST3GAL4, STAMBPL1, STIM1, STK16, STUB1, TACR1, TBL2, TBX1, TEX12, THTPA, TIGD6, TNFSF11, TNIP2, TNNI3K, TNP2, TPT1, TREH, TRIM3, TRIM46, TRPC3, TRPC5, TRPV5, TTC9,
UBFD1, ULK4, URB1, USP27X, USP53, VDAC1, VENTXP1, WNT6, XCR1, XYLB, ZBTB33, ZBTB7A, ZFAND5, ZNF205-AS1, ZNF335, ZNF343, ZNF355P, ZNF407, ZNF440, ZNF460, ZNF674, ZNF749, ZNF780B, ZNF80, ZPR1P1

Down-regulated or lower (300):
IP6K1, FBXO42, RPS6, KIF25, DOLPP1, KIR2DL3, DCLK2, PRSS53, SETDB1, TAS2R7, IL17A, KIR3DL3, PBOV1, NPY6RP, LRRC37BP1, KIR2DS3, ICMT, DRD5, RPL13A, MRC2, EPHA5, ZIC4, OR7E24, H4C13, KYAT1,
USP49, VAC14, ZNF23, FAM124B, BMS1, TEX15, VASH1, DNAH2, TSPY1, PRY, ZFP64, IL3, AGAP2, ACTR8, EFCAB6, RPL12, TBCCD1, AMACR, LOC57399, SYT2, RPL35A, SLC22A2, DCAF7, NEUROD6, ZNF576,
ATG13, IFNA17, MYT1, LINC01558, ASH1L, MSH3, TCP10L3, IFNA16, AKIRIN2-AS1, CHST8, LINC00474, STK11, EFCAB11, GON4L, IL22, ZSCAN26, KCNH1, FGF23, TAS2R4, TULP3, MED27, CNGB3, ARMC7, RRN3P1, KRT83,
SHC3, TM9SF1, PRKAA2, GPATCH4, ITGB3, SEC63, VN1R1, CDC23, FGF16, ZNF639, HOXA7, CHRNA10, ERC1, TAS2R9, EXOSC1, LUZP4, ZNF133, UBOX5, MYO10, NPHP1, ZNF208, DERA, ATF2, RNF2, FBXO21,
MRPL20, FAM66D, ZNF484, SLC9A3, LAMA4, CCHCR1, WRNIP1, CFDP1, DRD2, PLA2R1, ZNF235, KIR2DL2, SLC7A1, ZKSCAN3, SMR3A, RPL3, GABRR2, SLC34A1, PHLDB1, TTLL5, CCNJL, FTL, PDCL, POU3F1, DBR1,
TNFSF12, ZSCAN5A, ARHGEF12, CYP2A13, CASC3, CTRC, KIR2DS5, CNTN6, ZMYM4, C13ORF41, CENPC, ZC3H7B, ELAC1, IFNA10, MFAP1, IL27RA, F2RL3, DDX46, RPL24, WNT8B, ARL3, MTOR, EHHADH, NQO2, INTS14,
PCNX2, PCDHGA8, CEP70, ADCY10, PTGER1, CLCNKB, ACTG1, MIP, RPAP2, NUP188, SCN2B, QTMAN, ALDOAP2, CELA3A, INSRR, LMAN1L, CELA3B, TXNRD2, GDF5, RDH8, IPO9, RBMS2, HTATSF1, MYO7B, RALGPS1,
SCARF1, TBX19, SREK1, TFDP3, ZNF197, MBOAT7, H6PD, ERC2-IT1, HMGCL, MTMR8, LOC100507009, HCN4, EPM2A, SPG21, VWA7, GPR161, LOC729164, TNFSF18, PHTF1, RPL22, ELP1, CNTNAP3B, CCDC93, SNW1, TBL1Y,
KIF25-AS1, THAP11, NAA40, BTN1A1, CD24, UCP1, KCNAB3, TACR2, MSH6, HECW1, MUC3A, VGLL4, TP63, CCDC15, HTR1F, ZNF286A, GYPB, YWHAH-AS1, CUBN, LOC100130331, PNMA3, ZNF384, VENTX, CCDC71, MAML1,
MTNR1A, TFAP4, MYBPC3, PPWD1, WASHC5, RHAG, RPL8, TNKS, KRT84, MYCT1, LSM14A, GALR1, RARB, TUBA8, CDC5L, QTGAL, SP4, RHO, OR52A1, HTR6, WRAP73, ELP6, FLT4, N4BP2L2-IT2, MEST,
ZNF154, NFRKB, ICE1, OR12D2, RING1, DNAJA4, NR6A1, SPEF1, GNPDA1, FRMD8, GIPR, RPL5, SLC25A30, RIC8B, OR7C2, HPS1, KIAA0586, ZKSCAN5, FLRT1, ECE1, RGP1, MTMR10, CCDC30, AOC4P, TESPA1,
AVPR1B, ZNF221, VPS45, VAV1, POLR1D, CYTH4, FABP2, MT1HL1, MTCL2, HFE, MFNG, BRD7P3, NUDT7, SMARCD1, TAS2R8, HSPBP1, PPP2R5E, CD300C, TAL1, C3orf36, PCDHB6, RGSL1, GJA8, TRIP11, GPR50

Gene set: AR knockdown 96h MCF7
